Gene list: SYDE1
Species: Homo sapiens
Database: Harmonizome dataset CM4AI KOLF21J CRISPRi Gene Perturbation Atlas
Description: synapse defective 1, Rho GTPase, homolog 1 (C. elegans).  (NCBI Entrez Gene Database, 85360)
Set type: gene perturbation
Association: gene-gene perturbation associations by differential expression of gene A following perturbation of gene B
Measurement: gene expression by RNA-seq

Increased expression (232):
CRB1, CDCP2, DNAH8, POU2F3, CA9, ASCL3, C11orf16, GPR75, POU3F2, USP26, REP15, PRSS51, SPRN, SLC2A5, CPB1, CFAP299, CSDC2, FGF4, P2RX2, ST6GALNAC1, TNFSF15, PDE7B, PLCH2, GALR2, HES7,
CPLX3, OR5V1, GPR151, FOXA2, MYL3, TXNDC8, SLC46A2, CTRC, FAM180B, SLC30A2, TLX3, CRX, BIRC7, SMIM9, TNS4, TMEM71, SLC39A12, MS4A14, ZBED11, ZNF556, NOTUM, GPR101, NAA11, TRPV3, ATOH1,
GFI1, VSX1, ADAD1, TM4SF20, SLC5A9, MYMK, ASB9, BDKRB1, FOXC1, GRAP, ARMCX5-GPRASP2, LY6S, HTR3B, SRARP, GATA1, ADRB1, OR6F1, DNAAF6, H2AC1, H4C13, CATSPERZ, DNAI7, TASOR, ELFN2, ROPN1B,
CLDN16, GATA6, PRG4, PCDHGC4, PRB2, NKX2-5, GGTLC2, FPR1, PRB1, TPBGL, GDF10, TMPRSS11A, RNF17, C4orf17, NXPE1, ZAR1L, OR2D3, STARD6, PCK1, CCR8, SEMA3G, TBX3, SLPI, TNFRSF19, CARD18,
HHATL, GDPD4, PLA1A, ZNF474, KLK12, PDCD1, SLFN12L, CDRT15L2, CARD9, PAGE2B, TEX11, PTPN20, POTEI, TH, CBX8, CPZ, SMIM22, AQP6, CNKSR3, KAZALD1, OPRK1, DNAJB13, FAM177B, FNDC9, SPZ1,
A3GALT2, SLC6A13, TFAP2B, ZNF366, CDH15, FGF10, ZC3H12D, SGCB, GPD1, PF4V1, MYF6, ZNF648, GALNT5, KCNA5, MAGEC3, AP2A1, CLEC2A, LKAAEAR1, RNASE6, CCDC83, TYR, GOLGA8R, SDSL, C1orf105, EFCC1,
FGF16, CLEC9A, FOXS1, LRRC1, CD8A, GRAP2, CLEC1A, IFNK, CTH, CYYR1, PTAFR, MAP1A, GABRA1, KRT18, MCM6, BLZF1, ZBTB24, PKHD1, SHFL, USP49, CUL4B, NNT, CENPE, HMGN3, ZNF223,
MYH11, SATL1, GLRX, BRD9, WRN, DDIT3, ZNRF2, TAMALIN, IL11, PDE6C, GFY, ZNF534, DCAF5, MPV17L2, HAVCR2, RALGPS1, SLC1A6, SLC39A1, PP2D1, ALDH3B1, ADGRE3, CALHM2, KLK4, ASPA, SPINT4,
TACC3, TAB3, EXOC6B, ANKRD12, CENPL, MAN2A2, M1AP, CCDC80, SLC25A53, THOC6, LIG4, ARFIP1, LMO7, POMK, EIF3J, CXCR4, MACROD2, NHLRC1, CLCNKA, PSCA, DRD3, CAGE1, FLYWCH1, ADD2, ARMC12,
ZNF473, SMCR8, FANCI, SFXN2, NALCN, PDLIM4, AK5

Decreased expression (111):
CCDC22, CMTM2, LOC124906010, RASGRF1, ERAS, LRRC43, PKHD1L1, SPMIP11, AMBP, CLIP4, ACAD10, GH2, KLHL32, OR14A16, IGFL4, SCGN, IKZF3, CABP4, HEPHL1, IL5RA, SERPINA5, PLEKHN1, ABCA9, AKR7A3, SPMIP5,
TAF9B, CSP2, LAMB3, SFRP5, TERB1, SEZ6L, NT5DC4, ACTA1, ZCCHC12, THBD, RPL35A, SACM1L, CAPZA2, CASP2, LMO2, KYAT1, WDR46, MYL12A, MTARC1, CLDN1, CLCC1, C4orf46, IL4I1, EIF4EBP3, WDR27,
PSMA2, MEF2D, RALGDS, ZNF324, WDR43, TXLNA, TMEM97, ELAC1, KLRG1, HIBCH, TEX261, CFAP90, OPRM1, SYDE1, MMP14, C1QTNF3, CRACR2B, ZNF772, ELAVL1, PROCA1, MEF2B, NBPF19, SNF8, HSD11B1, ARHGEF16,
PPP1R21, DGCR6L, STOML1, MBNL3, ZNF628, RSPH9, SCT, SELENOW, PHPT1, CBS, ARFGAP3, LETMD1, PSMD11, MGAT2, RAPGEF3, PIR, GUSB, CASC3, DNMBP, SND1, DCAF15, RASSF1, ZWINT, AFG2B, SLC2A11,
ATF7, ASXL3, SEC14L6, BAZ1A, ZNF205, INPP4A, PROM2, SDHAF1, PUM1, ANKDD1B, SNX25
